AA-40-IA00_0.01uM
Homo sapiens, Harmonizome dataset NIBR DRUG-seq U2OS MoA Box Gene Expression Profiles

Dose=0.01uM, Lomerizine, Calcium Channel Blockers;P-Glycoprotein (MDR-1) Inhibitors targeting CACNA1A, ABCB1 (Novartis, 3949)

Link: https://pubchem.ncbi.nlm.nih.gov/compound/3949
Set type: drug perturbation
Association: gene-drug perturbation associations by differential expression of gene following drug perturbation
Measurement: gene expression by RNA-seq

Increased expression (2):
- RRP9 (ribosomal RNA processing 9, U3 small nucleolar RNA binding protein)
- MYL6 (myosin light chain 6)

Decreased expression (5):
COX7B, LRRC75A, NCAPH, UPK3BL1, ATXN7L2
